Organism: Mus musculus
Source: Enrichr library HDSigDB Mouse 2021
Set type: gene signatures collected for Huntington's disease research
Resource: https://www.hdinhd.org/

Genes (748):
Aar2, Abcb9, Abcc10, Abi3, Abtb2, Ache, Acrbp, Acta1, Actn2, Actn3, Acyp1, Adamts5, Adpgk, Aebp1, Aen, Afap1, Agmat, Agpat1, Agtrap, Ajap1, Akap13, Akt3, Alk, Alkbh4, Aloxe3,
Amigo1, Amigo2, Amn, Anapc11, Anapc15-ps, Ankrd2, Ankrd33, Ankrd42, Ano1, Ap2s1, Aplp2, Apmap, Aqp11, Arfgap2, Arhgap22, Arhgap36, Arhgdig, Arhgef15, Ark2c, Arl11, Arl15, Arl16, Armc8, Armcx5, Armcx6,
Arrdc1, Asb1, Asl, Ass1, Atad1, Atg10, Atp6v0b, Atp6v1e1, Atp6v1g1, Auh, Avpi1, B3gnt2, B4galt7, Bace1, Bcat1, Bcl10, Bcor, Bean1, Bet1, Bhlhe22, Bid, Bmper, Bola2, Boll, Bscl2,
C1ql3, Cabp7, Cacnb1, Cacng3, Cacng7, Calm1, Calm2, Calm3, Capn12, Casz1, Ccbe1, Ccl25, Ccm2l, Ccn4, Ccnd2, Cct4, Cd164l2, Cd2bp2, Cd46, Cd8a, Cda, Cdc26, Cdc37l1, Cdc50a, Cdh13,
Cdkl1, Cdkl3, Cds2, Cebpzos, Cela3b, Celf3, Celf6, Cenps, Cenpw, Cep83, Ces5a, Cgref1, Chchd2, Chchd2l2, Chchd6, Chid1, Chn1, Churc1, Cib2, Cish, Cit, Cited1, Ckap4, Cldn3, Clec14a,
Clip4, Cln8, Clrn1, Cltrn, Clvs2, Cmc2, Cntnap2, Col25a1, Colec11, Commd1, Commd9, Coprs, Coq5, Cplx3, Cracd, Cradd, Creg2, Crim1, Cryl1, Cryz, Csf2rb2, Cstb, Ctc1, Ctxn2, Cxcl3,
Cyb561d2, Cygb, Cyp26a1, Cyp2s1, Dach1, Dapk2, Dctn3, Ddt, Ddx25, Dgcr6, Dgkd, Dhrs3, Dhx58, Dlc1, Dleu7, Dnajb12, Dnajb5, Dnajc16, Dnajc21, Dnajc8, Dpp6, Dpysl3, Dr1, Dusp26, Dusp28,
Dydc2, Dynll2, Dynlrb1, Dynlt3, Dyrk1b, Ecd, Ece2, Eepd1, Efcab11, Efemp2, Efna5, Egfr, Egln3, Eif2s2, Eif6, Eipr1, Elavl2, Elob, Emc4, Emc6, Eme2, Endod1, Entpd4, Entpd8, Epb41l4a,
Epdr1, Ermap, Etf1, Etnk2, Evpl, Exoc6, F2r, Fabp5, Fam124a, Fam163a, Fam163b, Fam204a, Fam221a, Fam229b, Fam234b, Fank1, Farsb, Fastkd2, Fat4, Fbll1, Fbxl2, Fen1, Fes, Fgd1, Fgf5,
Fggy, Fhit, Fkbp1b, Fkbp6, Flrt2, Flt4, Flywch2, Frmpd3, Fuca1, Fut10, Fxyd2, Fzd8, Gabra3, Gatb, Gcgr, Gcnt2, Gdf15, Gdf3, Gdnf, Gfpt2, Gid4, Gjd2, Glce, Glrx, Glrx2,
Gm773, Gmds, Gmnn, Gnas, Gng2, Gng4, Golph3, Gpaa1, Gpc5, Gpr162, Gpr3, Gpr39, Grem2, Grik3, Grip1, Grm2, Grm3, Grm5, Grm8, Gsc2, Gss, Gtf3c6, Gucy1a1, Gusb, H2aj,
Hapln1, Hbs1l, Hells, Hfe, Hgd, Hnmt, Hnrnpab, Hoxa5, Hpca, Hs3st2, Hsd17b12, Hspb8, Htatip2, Id3, Igbp1, Igf1r, Igf2bp1, Igsf3, Ikbkb, Il1r2, Il9, Inafm1, Insl6, Iscu, Isl2,
Itgae, Itgb3bp, Jakmip1, Jpt1, Junb, Kalrn, Kank1, Kantr, Kbtbd13, Kcnab2, Kcnh3, Kcnmb2, Kcnn1, Kdelr2, Khdrbs3, Klc1, Klc2, Klf16, Klhdc3, Klhdc8a, Klhl13, Kmt2d, L3hypdh, Laptm5, Lasp1,
Lbx1, Lct, Ldah, Lemd1, Lgi2, Lhfpl5, Lima1, Lin7b, Lingo2, Lipa, Lmbrd1, Lpcat4, Lrba, Lrrc19, Lrrc46, Lrrtm1, Lsm12, Lst1, Ly6h, Lypd1, Lypd6b, Lyrm2, Lysmd4, Maged2, Magel2,
Mal2, Map1lc3b, Map2k4, Map3k21, Marchf4, Mbd1, Mcemp1, Mcf2, Mchr1, Mcts2, Mcub, Mdp1, Mea1, Meaf6, Med9, Mepe, Mest, Mettl22, Mfsd11, Mgat5, Mgat5b, Micos13, Mims2, Mink1, Mir425,
Mkx, Mmab, Morn2, Mrap2, Mrnip, Mrpl13, Mrpl21, Mrpl27, Mrpl28, Mrpl49, Mrpl52, Mrpl54, Mrpl58, Mrps10, Mrps23, Mrps34, Mst1r, Msx2, Mtf1, Mtmr11, Mxra7, Myl4, N4bp3, Nagk, Ndufa3,
Ndufa5, Ndufab1, Ndufaf2, Ndufb1, Ndufb2, Ndufb7, Ndufs4, Necab1, Nectin1, Neto1, Neurl2, Nfs1, Nhp2, Nipsnap1, Nme1, Nme5, Nme6, Nop10, Npb, Nppc, Nr6a1, Nrg1, Nrgn, Nrip2, Nrip3,
Nsmce4a, Nsmf, Nsun6, Nubp2, Nudt14, Nudt8, Nxph3, Ocel1, Ogfod1, Ogg1, Oprl1, Optn, Oscp1, Ost4, Otub1, P2rx3, P4htm, Pacrg, Pak2, Pam, Panx1, Pbx3, Pcbd2, Pccb, Pced1b,
Pcp4l1, Pcsk2, Pde2a, Pde4d, Pde6c, Pdgfd, Pdk1, Pdzd2, Pear1, Penk, Pfdn1, Pfdn5, Pfn4, Phf24, Phgdh, Pigbos1, Pik3ap1, Pitpnm1, Pkdcc, Pkmyt1, Plbd2, Plcg2, Plcxd1, Plet1, Plppr1,
Plxnc1, Pnma2, Pnoc, Pnpo, Pogz, Pold3, Polr3k, Pom121, Pomc, Pomp, Ppihl, Ppp1r13l, Ppp1r1a, Ppp3cb, Prkcz, Prkn, Prmt2, Psmb1, Psmc3ip, Psme2, Ptbp1, Ptch2, Pter, Ptges3l, Ptgr2,
Ptpn5, Ptprk, Ptrh1, Ptrhd1, Pttg1, Rab11fip4, Rab26, Rab27b, Rab2a, Rab3b, Rab42, Rab6b, Rabl3, Rac3, Rad23a, Rai2, Ralb, Ramacl, Ranbp1, Ranbp2, Rasgrf1, Rasgrp1, Rasgrp2, Rassf5, Rassf6,
Rassf8, Rbis, Rbks, Rbm15b, Rbms3, Rbx1, Rcan2, Rdh16, Rec114, Reep5, Renbp, Resp18, Ret, Rfc2, Rftn1, Rgmb, Rgs10, Rgs6, Rhbdf2, Rhbdl2, Rho, Rhof, Rhov, Ripk4, Rnaseh2c,
Rnf141, Rnf151, Rnf157, Rnf213, Rpl27, Rpl35rt, Rpp21, Rpp25, Rps12, Rps15, Rrm2b, Rtl8a, Rufy2, Runx1, Samd11, Sap18, Saxo2, Sbspon, Sc5d, Scarf2, Scn3b, Scoc, Scrg1, Scrt2, Scube1,
Scyl1, Sdhaf4, Sec24d, Sec61a1, Sec61b, Selenov, Sema3e, Sema6c, Sephs2, Serpinf1, Sf3b4, Sgcd, Sgcg, Sh3bgrl3, Sh3glb1, Sh3rf1, Shb, Shroom3, Sirt6, Skor1, Slc17a9, Slc26a8, Slc2a4, Slc32a1, Slc35a3,
Slc35b2, Slc35d3, Slc35f4, Slc39a6, Slc51b, Slc6a12, Slc6a16, Slc6a3, Slc6a5, Slc7a1, Slirp, Smim17, Snf8, Snhg10, Snrpn, Snurf, Sost, Sox7, Spa17, Spaca4, Spatc1l, Spats2l, Spry4, Spsb4, Srd5a3,
Srsf2, Srxn1, Ss18l1, St14, Stam2, Steap2, Stimate, Stk38l, Stum, Sulf2, Sult2b1, Sult4a1, Swi5, Syne4, Synj2bp, Syt1, Syt13, Tatdn1, Tbc1d14, Tbca, Tbcc, Tbxa2r, Tcea2, Tceal7, Tcf15,
Tchh, Tenm3, Tenm4, Tex261, Tex264, Tfap2a, Tfap2b, Thg1l, Thsd1, Timcc, Timm17b, Timm50, Timmdc1, Timp2, Tm2d3, Tmbim4, Tmem114, Tmem120a, Tmem143, Tmem176a, Tmem196, Tmem218, Tmem252, Tmem38b, Tmem74b,
Tmub1, Tnfrsf21, Tnnc1, Tnrc6a, Tox2, Tpbg, Tpgs2, Tpm2, Tpst1, Tpx2, Trappc4, Trappc6a, Trmt10a, Trmt112, Tro, Trpm4, Trpm6, Ttc1, Ttc39a, Ttll1, Tubb4b, Tube1, Ubald2, Ube2a, Ube2l3,
Ubl5, Uchl1, Ucma, Ugcg, Unc119, Uqcc2, Uqcrh, Usp19, Ust, Vash2, Vasn, Vat1, Vax1, Vdr, Vgf, Vps11, Vps13d, Vstm2a, Vwc2, Wdr1, Wdr25, Wdr53, Wdr55, Wdr83, Wnt10a,
Wnt4, Wnt5b, Wnt9b, Wwc1, Wwc2, Ydjc, Yif1a, Ykt6, Ypel1, Ywhab, Ywhag, Zbed3, Zbtb8os, Zc3h3, Zdhhc14, Zfp64, Zg16, Zmat4, Znhit1, Znrd2, Zranb3, Zscan10, Zwint

Gene list: Mouse Cerebellum Golgi Cell Markers PMID19013282
Study: PMID:19013282
